Cell-essential genes in SK-ES-1
Homo sapiens, BioGRID ORCS

The 33 cell line GeCKOv2 dataset from PMID:27260156 was re-analysed using the CERES method in PMID:29083409 and this CERES dataset was loaded into ORCS. To identify gene hits at an FDR < 0.05, ORCS estimated FDRs for the CERES GeCKOv2 dataset using customized gold-standard positive and negative sets of genes. The custom positive set included genes essential in at least 90% of cell lines in both the CERES Avana dataset (PMID:29083409) and the 10 cell lines included in Bertomeu et al. (PMID:29038160). The custom negative set included genes essential in zero cell lines from one of the two datasets and in <=10% of the other dataset. Genes scoring among the top 1,500 in >10% and at least two cell lines in either of the following three studies were further filtered from the negative set: PMID:27260156, PMID:27760321, PMID:28162770.

Cells: SK-ES-1 (Cancer Cell Line)
Setup: Timecourse, 21 Days
Phenotype: cell proliferation
Library: GECKO v2 (CRISPRn, knockout, Cas9)
Format: Pool, negative selection
Genes scored: 17627
Analysis: CERES
Hit criterion: Score.2 (FDR) < 0.05
Study: Aguirre AJ (2016), PMID 27260156

Hits (1584):
POLR2D, BUD31, MYC, CCNA2, AFM, ATP6V0C, SFPQ, KPNB1, NOP16, CTDP1, GBGT1, RPS19, ISY1, NUTF2, DARS1, POLR2C, PCNA, POLR3A, HSPA8, PRPF19, MAD2L1, PSMB5, ZFP82, RPL32, UBE2I,
BRF1, CCT4, FBL, UBL5, AFG2A, ASH2L, DHX15, POLE2, RPL3, RPL37A, CTAGE8, TNFRSF13C, RPL38, GAPDH, RPL23, RFC5, CDC16, RBM39, EIF6, SF3B1, SPC24, NLE1, NFS1, GEMIN5, PLK1,
RPLP0, HNRNPU, GPX4, NUP93, MED30, DBR1, ALDOA, RPL13A, RAD9A, GOLGA8N, RPL24, TICRR, PRPF38B, LONP1, AGAP6, CLEC18C, DUT, SPATA31A7, RPL9, RAN, WDR70, SMU1, PSMD12, CIAO2B, ATP6V1B2,
SF1, SNRPD1, RNPS1, POLR2L, CDC23, PSMB3, CCT8, ANAPC4, BIRC5, CPSF3, GTF3C1, CDC20, EIF2B2, RPS11, RMP64, SART3, EIF3I, WDR82, RPL34, NELFB, WDR59, TCP1, CPSF2, POLR3H, EIF3D,
PSMB4, RACK1, RPS18, PES1, RPS20, CRCP, PELO, CHEK1, DTYMK, WDR43, WDR74, SNRPC, LSM11, ERH, ECD, PSMA6, CDC45, VPS25, CHMP2A, XAB2, ORC6, ARMC7, COPA, DHX9, PMPCA,
TUBGCP4, LIN37, RRM2, PSMB1, NAA30, NCAPG, ISG20L2, RPL18, POLR3K, AK6, KIF23, SF3B5, DHDDS, SNRPA1, RPF2, TRAPPC8, GINS1, RPS13, SRSF2, WDR12, RBBP6, IMP4, INTS8, GNB1L, KNL1,
PABPC1, HINFP, VPS28, RPS5, RSL24D1, PTPMT1, PPP4C, PSMD7, PSMA5, RPP38, RPA1, NFYC, HEATR1, TAF1B, DHX8, LSM2, SMC4, RPL8, NOP58, AURKA, RPS24, MRPL18, RPL30, NPLOC4, DDX20,
RPL11, RPL12, DROSHA, SNRNP25, RUVBL1, MRPS21, POLR2E, TRAPPC1, SLC7A6OS, RPL7, SBNO1, METTL1, RFC4, DDX49, TRMT112, SRSF7, RPS28, TBC1D3F, RMP24, NUP85, NPAT, ENO1, SF3B4, PABPN1, MARS2,
NAE1, PRIM1, WDR33, GINS3, LSM7, SNRPF, PSMB7, ZNF830, SKP1, RBX1, ST20-MTHFS, PPP1R10, EIF2B5, RBM25, VCP, TRMT5, RPP14, COPB2, IL1B, UBE2N, GTPBP4, TP53RK, RNMT, TOMM22, SYMPK,
PSTK, HAUS4, AGAP5, RPS15A, NOP56, POLD3, ACTL6A, EXOSC8, EXOSC10, UBE2M, RPL27, NIPBL, IARS1, CDC27, DDX41, ABT1, HAUS3, ELP6, NAA50, ARFRP1, DNM2, RSL1D1, RPL37, FNTB, RPS10,
TOP2A, RPL6, NIP7, UPF1, MFAP1, ECT2, RRP9, NUF2, CDCA8, EIF2S1, COG4, YY1, CSTF1, PRPF8, PGAM1, SPDL1, NDOR1, SOD2, NRF1, GRPEL1, PDRG1, HARS1, RPL13, NOB1, RAD21,
RBBP4, PSMC4, FARSB, GPN3, TUBG1, TAF8, PSMD14, RAE1, PHAX, EXOSC2, SNRNP27, POLR2K, INCENP, RPL36, TMA16, RBM14, POLR1C, CENPW, EIF2B4, BUB3, POLR2I, CCT2, THAP11, PSMD8, TSR1,
ALG2, NUS1, DAD1, TPX2, IARS2, YARS1, THAP1, SNW1, TSEN54, PCF11, LSM8, SPC25, ATP6V0D1, ARIH1, DDX21, KIF11, POLR3E, HMGCS1, NIFK, NMD3, GOSR2, RANGAP1, RPL15, CSTF3, RAD51,
RUVBL2, RFC3, PDCD2, RRP36, RABGGTB, MRPL39, CDIN1, TUBB, NOP10, CHMP6, ORC1, SEC61A1, RRP15, UFD1, PCID2, MED11, TBCC, WDR3, FARSA, CUL2, LARS2, MCM4, PSMB2, SRSF1, CDK1,
BARD1, HAUS1, PRPF6, MED21, NCBP1, XRCC6, RPS27, PFDN6, SRSF10, CDK12, LARS1, RIOK1, ANAPC2, MCM6, UTP3, GINS4, PSMA3, DBF4, RPA2, REV3L, ANAPC5, SEH1L, SARS1, PSMA7, HNRNPC,
NOL6, PTMA, DIMT1, TINF2, U2AF2, SMC3, DHX33, RPL4, NOP2, URB1, MIOS, RCC1, NAPG, CDC7, SS18L2, MAX, DDX10, POLR1F, PPP1CB, HUS1, GLE1, MED8, RPA3, ERCC3, DCAF13,
SRSF3, TRAPPC3, PRPF40A, PPWD1, IMP3, NOM1, BDP1, MCM5, GAR1, PHB2, DDX59, NAA25, EIF4E, CDIPT, PSMD1, CEP97, PAK1IP1, USPL1, THOC3, MCM3AP, SRP9, GUK1, E4F1, PFN1, DONSON,
HSPE1-MOB4, GMPPB, PRPF4, PPIL1, MRPL53, TXNL4A, HSPA5, PRMT1, PCDHGA4, PRPF38A, POLR1B, ZNF84, SUDS3, SMC6, CDK2, HSCB, NUDT21, UTP4, CTCF, POLR3B, LETM1, EIF5, EBNA1BP2, RPL19, GTF3C3,
PFDN2, TONSL, CIAO1, UTP20, NUCLEOLIN, UBA52, PEDS1, WDHD1, DDX46, PKMYT1, SOD1, INTS2, MDM2, NSMCE3, TSG101, BCAS2, RPL31, GNL3, EXOSC3, UQCRC1, U2AF1, VPS33A, EP400, RPS29, RPP21,
BCL2, EFL1, NUP153, COG3, CDT1, PPAN, AP2S1, SUPV3L1, SMC5, FTSJ3, YBX1, GTF3C4, RPS23, TRAIP, COG1, RPS8, ELOA3BP, KARS1, BANF1, CHAF1B, RTF1, FURIN, UTP18, SUPT6H, SSU72,
CENPM, PSMC5, MIS12, SKA1, RPAP2, MCM7, EEF1B2, RIF1, NOP14, MLX, POTEG, RPL26, UBA2, CDC5L, CDC123, NXF1, MCM2, CKAP5, EIF3A, SNRPG, RPL27A, GFER, SMN2, VMA12, HYOU1,
GINS2, METTL16, UTP25, MED7, NEDD8, SRSF6, SMARCA5, FEN1, KANSL2, SNAPC2, COPE, LRR1, WDR55, SF3A3, NDUFS5, RPL29, IPO13, MRPL44, DNAJB12, EIF4G2, SRP19, SRRT, CDAN1, EXOC7, AASDHPPT,
OSGEP, EIF3J, WDR24, DDX19A, SMC2, LTV1, DYNC1I2, NAA20, QARS1, RPS16, GTF2A2, COPB1, SNU13, HNRNPH1, DHX36, POLD2, SRP54, DNAJA3, BRF2, PTPN23, CEP85, HS6ST1, WEE1, GGPS1, MAK16,
MRPL57, WASF2, POLR1H, MAD2L2, PPP1R12A, ANAPC10, NCAPG2, DCTN5, NDUFB10, UQCRQ, PSMC3, ACTR6, CDK4, ARPC4, POP5, CENPL, WDR75, COPS4, ABCE1, MRPL40, PWP2, FLI1, CEBPZ, POP7, SPCS3,
MED17, TIMM29, MAT2A, COA5, TUBB4B, MARCHF5, MRPL34, TUBGCP3, SDAD1, NSF, PSMD3, MED31, SMNDC1, SNRPD3, MRPS11, CCDC12, SACM1L, ATP13A1, MRPL36, PSMA4, NAPA, EWSR1, NCAPH, TTF1, BUB1B,
ZMAT5, RPS25, XRN1, GTF2H3, ELL, USP7, SETD1B, TRAPPC4, SYS1, GNL2, TRIR, TBP, RPS3, ZNF665, RPL35A, MYBL2, DDX27, PSMC2, SNRNP35, SENP6, HAUS8, HSPE1, MASTL, MRPS24, EIF3H,
TADA3, MED26, RPTOR, CCND1, STX18, RPS26, POLR1E, BORA, NSMCE2, CENPE, TBCD, NDC80, EIF4A3, TRAPPC11, EXOSC5, FXN, NUP54, DHX38, CHORDC1, ACTR3, CTNNBL1, EXOSC6, GPN2, EXOC8, HECTD1,
GPS1, NPIPA5, DHX16, ICE1, COA7, RPLP1, MRPL23, RPLP2, MMS22L, PA2G4, NOL8, MRPS6, AIRIM, RPS7, MED9, POLR2F, RBM17, RPL18A, VMP1, ISCA2, AGO1, PHB1, EIF3B, ZBTB35, PPP4R2,
ATP6V0B, GSPT1, H3-3B, MED4, SOHLH2, MDC1, DIS3, CDK9, FUS, SRSF11, MRPS23, DDX56, TANGO6, HTRA2, SASS6, PSMG4, HYPK, ATP5PB, ATP2A2, PSMD2, IRS2, BRD4, FBXO5, GRAP, ATP5F1A,
MCM3, ACO2, DPAGT1, TSEN34, LSM4, NUMA1, TRIM6-TRIM34, MRPL47, FDX2, PPIL2, MEPCE, SHQ1, TNPO3, DMAP1, CEP57, MRPL17, UBA3, COPS6, CTU1, ARL2, VARS1, ZBTB17, TBL3, MDN1, PHF12,
RNF4, XRCC2, NVL, XPO5, CARS1, SNRPB, RNF19A, DDX6, DTL, MRPL21, HID1, PMPCB, COQ4, WDR1, METTL14, TSEN2, SIN3A, RPL23A, CARS2, TUBGCP6, PNKP, RPN2, TAF5, NUBP1, RARS2,
CSNK2B, COG2, SRRM2, TUT1, RPL7A, STT3A, AURKB, DHPS, ETF1, YKT6, WDR46, EIF2B3, TUBE1, KIRREL2, POLRMT, GADD45G, PSMC6, HMGA1, YJU2B, ACSL3, TEDC1, ATP6V1H, SAP130, POLR2B, CWC25,
NEDD1, RPN1, TIMM23, VARS2, MRPL10, SUPT16H, TOMM20, HASPIN, RBM14-RBM4, ACTR2, TAF3, EEFSEC, ARPC2, OSBP, RPS21, PFDN5, RPAIN, IDH3A, DDX52, SEMA6B, SGF29, CMPK1, NRDE2, NUP155, CHMP3,
NARS2, NUP35, CUL1, STAG1, AARS1, DYNC1H1, MED10, DOCK7, SNRNP70, PRPF31, REX1BD, VPS4A, YARS2, MRPS18C, ARPC3, COX5A, AHCY, CAPZB, RPL7L1, SON, ALG11, RPF1, NDUFA13, RPS12, KMT5B,
NCAPD3, COPS3, CCDC59, SCD, TIMM10, MSTO1, DDX24, VRK1, PRELID3B, POLR2H, RTEL1, HNRNPM, RTF2, DDX42, GFM1, SAP30BP, XRCC5, PRC1, CFAP298, MTRNR2L1, H2AZ1, PIK3R2, KAT8, COX6C, MRPS16,
ATP5ME, SIRT4, WDR83, THAP12, P2RX7, PPP2CA, PUF60, PTPA, SEM1, MED29, SNUPN, RNF216, LGALS9B, RPS14, MRPS31, CPSF6, CCT5, PSMD6, SCO2, FOXD4L4, CERS1, NUP88, COASY, MRPS28, HSP90B1,
GTF2H2C, CEP152, ZNF721, LTO1, CWF19L2, ATP5F1B, ELOF1, MED19, ESPL1, CEP192, SUMO2, ZCCHC9, SART1, HSPA9, GPATCH4, CRNKL1, RBBP5, TUBA1B, GARS1, NDUFAF7, THOC7, SRPRA, TTI2, RPL14, SF3B3,
RAB43, EEF2, SCFD1, CHMP7, HECTD3, COQ2, GET3, COMMD3, PDCD11, EMC6, PPP2R1A, POLR2J3, CNPY2, MRPS14, RTCB, ELP5, TOP1MT, RRM1, NOL11, HNRNPL, EPX, RPL35, WARS2, SSRP1, DAP3,
MTG2, SDE2, MRPL38, SRP72, MED20, ZFR, HJURP, CINP, DARS2, USP39, WDR18, CDC37, MYO1E, NDUFS8, H4C15, ZSWIM8, PSMD4, NMT1, UROD, PYROXD1, ZNG1E, KAT6A, CENPH, RRAGA, EXOSC1,
ACTL10, CENPN, GEMIN6, TFAM, DCTN3, EIF1, ANAPC11, SNIP1, SPRTN, IK, COA3, UTP15, RRP1, COX4I1, TBCA, PLA2G1B, PIGW, POLE, TEFM, TAF12, UBR4, IDI1, NFYB, MED27, RFC1,
NUP160, PCBP2, CSE1L, MRPS30, DENR, POLD1, TCOF1, HOXD13, SMARCB1, OLA1, VDAC2, RPUSD4, BANP, LRRC2, TXN, CENATAC, MRPS18A, ELP2, RABGGTA, SDHD, MRPS34, USP14, CHMP4B, DDX55, TAMM41,
TARS1, SPEN, DDX47, VPS72, PRPF3, GRWD1, DHFR, SPOUT1, PDCD2L, YEATS2, CCDC169, SLC39A7, HOXA11, CWC22, PCBP1, HMGB1, INTS3, MTRNR2L3, SNF8, SGO1, GRB2, H2AC12, NDUFAF5, SNAP23, KLF17,
DYNLRB1, NCBP2, GMPS, MRPS12, HNRNPK, EIF2B1, NSMCE1, KRR1, MYBBP1A, GTF2B, NDUFB4, DNAAF10, BCL2L1, SDHC, NDUFAF1, SYBU, RACGAP1, ELP1, GADD45GIP1, AATF, SLC25A26, COG8, NAF1, RNGTT, OR4F16,
CCNH, IGFBPL1, RPL36AL, CFAP20, USP5, TPI1, INHBE, AFG2B, SARS2, CDC73, MBTD1, CPSF4, WRAP53, TEX10, SRRM1, NRG2, STPG3, PCDHA1, EIF3M, MAU2, TAF13, SNRNP200, RBM42, IGF1R, ELOB,
DDB1, NDUFV1, TRIM74, MTOR, EIF4A1, KIN, NUBPL, FBP1, CALHM2, E2F3, PNO1, BRI3, MTREX, ARCN1, ELP3, KRTAP9-2, TSR3, ATP6V1A, NDC1, SH2B1, SLC5A10, EEF1G, CCT6A, TMED2, MRPL12,
TICAM2, SEC61G, YEATS4, GTF3C6, DNAJC9, DIDO1, CARD14, LIAS, ARID5B, SNRNP40, GABPA, AHCYL1, SEPSECS, NUP133, PLEKHG2, ACTG1, MRPL30, SRFBP1, USB1, USP37, INTS13, NUP62, RRS1, KANSL3, ATP5MF-PTCD1,
UPK1A, BMS1, ERGIC3, GJB2, ASF1B, NUTM2A, ATR, TTK, EIF5A, HELZ, TOR2A, MRPL42, TRIM28, SAP18, H2AC13, CMTR1, PAM16, UBA5, NR1H3, SUPT4H1, ERBB4, CLCNKA, DDI2, TRA2B, UNC50,
SRCAP, BET1, POLR2J, EIF4G1, EXOSC7, KAAG1, CHTF8, YPEL5, GTF3C5, FBP2, TMX2, PTPN11, KTI12, NELFCD, ANKRD42, PRDM12, MRPS25, ELMO2, MIS18A, TMEM258, CEP295, GEMIN2, STIP1, WDR7, TWNK,
OGFR, GPR61, KRT17, SKA3, PCM1, SRP68, VPS54, SMARCD2, CSPG4, NOC4L, DLX3, DRC2, AAMP, RNASEK, STN1, ANKRD52, C11orf58, CDC25A, LIN54, METAP2, PKM, LENG1, FIP1L1, RPS3A, LUC7L3,
PIGS, THAP7, LSM3, SREK1, SF3B6, STMN2, MAPK1, GNAT1, CNTN1, STIL, PREB, ESS2, DYNLL1, POLR2A, ZNHIT2, TRIAP1, MRPL33, ISCU, MPHOSPH6, NGDN, NDUFB6, EIF5B, METTL5, OR13J1, SFSWAP,
FTL, HOXB13, RASD1, CCDC86, MGAT2, DOT1L, NDUFB9, GAS1, PRAMEF14, NUDT16L1, PSMA1, ELAVL1, BCAS3, LIN52, CNOT3, MED6, INTS9, PTTG1, GSTP1, NUFIP1, TRIM37, DNLZ, N4BP2, ZNF628, RBM22,
ZCCHC7, TLE2, MED28, TMA7, DHX35, MRPL27, GTF2E2, ZPR1, PPP1R15B, WDR77, DNTTIP2, ZNF574, SEC62, POLE4, VMA22, SF3B2, PSMG3, MPV17L2, DIRAS3, FOXM1, THOC5, TAMALIN, ATP5PO, FZD8, ITGB7,
APRT, RTKN2, GTF3C2, MRPL22, RANBP1, SLC25A3, BLM, CYBC1, GNA14, CFAP92, BYSL, VPS13D, FASN, HMGCR, SNRPD2, ZNF705G, DSN1, ERCC2, CABIN1, SEC13, LAMTOR3, RBM8A, CNOT2, VHL, NDUFAF3,
TPR, ZNF407, PPIL4, PAPOLA, STRIP1, ADPRS, NOL9, MRGBP, STX5, PPARA, CYCS, PCDHA8, NUP58, SARNP, ATF4, ATPAF2, CASR, CAMK2B, DNAJB13, PTP4A1, CENPK, COPS8, FPGS, ATP1B3, DDX39B,
SP2, WSB1, CENPC, TAF1C, EAPP, ZZZ3, CARD11, TIPIN, GAB1, UBTF, UBE2L3, KLHL28, ELAC2, TUBGCP5, MED15, DPP3, COX15, NDUFA5, SMARCD1, NPY4R, GTF3A, HOXC8, CHAF1A, SEZ6L, HCN4,
FGFR1OP2, ZBTB10, CFL1, RPS9, RAC1, NFE2L2, DPY30, PSMA2, DYRK1A, WDR4, ZNF532, HOXC9, HSPD1, NUP107, CCSER1, CITED2, EIF2S2, SNRNP48, ACTR10, CALR3, MRPL54, TRIP13, NMBR, PRP4K, HSPA14,
GCN1, KCNA10, MYLIP, RNF121, KANSL1, KDM8, SOX11, CIAO3, MRPL46, ADO, MTIF2, NETO2, SNRPE, CCT3, RFWD3, POLE3, GIPR, DDX5, EED, CCDC117, CALM3, USP18, EXOSC4, TADA2A, ESCO2,
TCEA2, CDA, FUT8, DMRTB1, P2RY1, AP1S1, RPAP3, ALG14, CIMIP2A, NDUFAB1, SCYL1, FSAF1, SSB, SLC16A1, KIF2C, CDC6, SNRPA, FBXL12, VPS51, AKIRIN2, KAT7, TELO2, ABCF1, UNC119, DET1,
GGT1, FCF1, PNN, PIM3, RPS6, MARCHF9, TPT1, MARCHF3, SLC2A8, TLCD1, ATP5F1D, IKZF4, SEMA4F, BRCA1, FAM86B2, SLC25A19, SPATS2, RCOR2, RNF144B, DCTN2, RPGRIP1, GOLGA2, DUSP12, NPM1, ORC5,
PSPC1, VCPKMT, MZT1, RASSF3, TTC7B, PGS1, USP36, RPSA, MCMBP, ANAPC15, STARD4, RUMY1, H1-10, RPL10A, PI4KB, MATCAP1, PPRC1, CUEDC1, LIG1, TMEM202, MAP3K11, METTL3, NOL10, SF3A2, NELFA,
MRPS10, MRPL13, TM9SF1, FDX1, MMD, LPO, SETD1A, POLR3C, NDUFS3, RPL28, POLR2G, STX4, CACTIN, TMEM79, PSMC1, PHLDA1, ZBTB39, CYP4B1, CXCL17, BTD, MRPL16, SP1, CHD7, PTBP2, RAB2B,
EPN3, TBK1, ZEB2, CLPSL2, NHP2, MTG1, RTL10, LCN12, AP3B1, CCNDBP1, ADAMTSL4, RHBDD3, IPO7, DNAJC8, NXNL1, CIMAP2, DDOST, PRDX1, SYNCRIP, DNASE2, FHL3, NHLRC2, SMARCE1, POTEF, CA6,
INTS15, OTX2, DCPS, PHIP, URGCP, KLK12, ACTB, NR2C2, DCTN6, MTERF4, FMC1-LUC7L2, SLC22A17, EFNA3, PROCA1, TTF2, LINS1, HAUS5, PRPH2, METTL2B, ATP6V1G1, 10896, DCTN4, AMIGO3, PGK2, UBE2K,
STRAP, THG1L, PTRH2, RAD18, RAB10, EIF1AD, RAD51B, CCAR1, ZNF644
